Organism: Homo sapiens
Source: Enrichr library LINCS L1000 Chem Pert Consensus Sigs
Set type: genes differentially expressed after treatment with a drug or compound
Resource: https://maayanlab.cloud/sigcom-lincs/#/Download

Up-regulated or higher (248):
CPS1, CD74, C4BPA, TCIM, SFTPC, DTL, GTF2I, AGTR1, KIF1B, CD163, C3, BHLHE41, TFDP1, DAPK1, MRPS2, EIF1AY, KIF23, KCNJ15, FOXC1, CX3CL1, SPINT1, ID1, SLC47A1, NTRK2, ATP6V0E2,
ACP5, PRKCH, GALNT14, SCGB1A1, ORC1, GATA3, SDC1, RGCC, PIK3R1, ATAD2, ZNF331, MAP7, FRMD4B, CPB1, SLC27A3, FAM107A, E2F2, VWF, GPX3, PDE4B, CD9, AQP3, CRYBG1, TIMP3, SIK1,
DUT, CCL18, SLC5A6, MAOA, CD59, NNMT, A2M, UTRN, CCNB2, ILF2, SOSTDC1, AEBP1, ZBTB16, KRT14, MPZL2, AURKB, NRP1, TXNIP, EML4, RGS10, GPER1, PER1, ZFP36L2, SPINK5, ERG,
EFNA1, DHCR7, TBX2, C1QB, BCR, RAD51AP1, CHEK2, RAD51, PHACTR1, AP1S1, OPN3, IPO7, MGP, RAB38, TFAP2C, EPAS1, MRPS16, YBX3, TGFBR2, TRIM29, LYN, DAZAP2, TMEM204, MRPL23, CALCRL,
SCNN1B, VAMP5, FSD1, IVNS1ABP, RPS4Y1, RRM2, CSRP1, IQCE, MYH10, HIP1, CITED1, TAF9B, CAMK2N1, IRX5, HACD3, STAP2, MYO1B, PKP1, LMO3, MYBL2, AP2A2, KHDRBS3, RYBP, TMEM243, PAEP,
PLPP3, NAGK, PODXL, MCF2L, AREG, TACSTD2, PTX3, NR2F2, SFTPA2, MALL, CRIP2, NUSAP1, PDE2A, ESRP1, KRT5, PHF10, HP, MCOLN1, FKBP5, JOSD1, SCEL, TFPI, SH3TC1, SDF2L1, SSR4,
RBPMS, TIAM1, CAVIN2, CLDN8, TIE1, KIF20A, ZWILCH, THBS2, GAPDH, ELP5, EEF2, S100A7, GNA13, ZNF207, ITGB6, PLAT, NDUFS3, F5, COG7, NVL, SLPI, EHF, DOCK4, FKBP14, LTF,
HIGD2A, MCM10, CD14, RFTN1, ARHGDIB, SPARC, BCLAF1, IKZF1, SMPDL3A, SKA1, CD1E, MRTFB, MKI67, CNOT4, SERPINA3, OXA1L, VAMP8, ANGPT2, SORBS2, GPRC5A, DDX3Y, MAST4, HLA-DQA1, SFTPB, GABRP,
CYP1B1, VSIG4, SPC25, ADCY1, PURA, CD93, CXADR, ST3GAL5, SPTSSA, KRT17, LPCAT1, FBXO5, CCL13, DSCC1, KIF14, GOLT1B, L1CAM, SLC43A3, MREG, BCAP31, USP9Y, ABCA3, PON3, KDM5D, ISG20,
CLEC2B, HGD, SLC27A2, SPP1, SFTPD, BBOX1, SRPX, LIG1, PBK, PRMT1, RDX, PHLDA2, AQP1, BCAT1, DLD, EPCAM, ATP1A1, TREM1, EMP1, CIT, HEY1, RNASET2, SMARCA2

Down-regulated or lower (248):
ABCC5, ABHD3, ACTA1, ACTC1, ADGRG2, ADO, ADRB2, AGR2, AKR1B10, AKR1C3, ALDH2, AMIGO2, AMOTL2, ANK2, ANKRD27, AOX1, APOA1, APOB, ARMCX2, ASNS, ATP1A2, ATP6V1D, BANK1, BEX1, BLNK,
C7, CALCA, CAP2, CAPRIN2, CASQ2, CCL20, CCNG2, CDC20, CDC42SE1, CDH17, CDR2L, CEACAM5, CFTR, CHN2, CILP, CKM, CKMT2, CLCA1, CLCN4, CLIC5, CNN3, CNTNAP2, COL14A1, CPE, CPQ,
CRYAB, CSAD, CSF2RB, CTH, CUEDC1, CX3CR1, CXCL3, CXCL9, CYBB, CYP26B1, DAAM1, DDR2, DIPK1A, DKK3, DLK1, DNAJA3, DOK5, ENO3, EPB41L4B, EPHB2, F3, FABP1, FEZ1, FGL2, FMOD,
FRZB, FUT8, G0S2, GABBR1, GALC, GAS1, GATA6, GGH, GLCE, GOLGA8A, GOLM1, GPC3, GREM1, GSDMB, GSTA1, GSTM3, HBD, HEPH, HMGB2, HMGCS1, HMOX1, HNRNPL, HSDL2, HSPA12A, HSPB6,
HSPB7, HSPB8, IFI44L, IFI6, IGFBP5, IL17RB, IRS1, JCHAIN, KCNJ2, KCNK12, KCTD14, KDM3A, KIF5C, KLHL41, LAMP5, LAT2, LCN2, LEF1, LGALS1, LGALS3, LGR5, LHPP, LMCD1, LOXL2, LPAR1,
LY75, LYZ, MAMLD1, MN1, MNAT1, MT1E, MT1F, MT1H, MT1X, MTCL1, MX1, MXRA7, MYBL1, MYBPC1, MYL1, MYOT, MYOZ1, NEFH, NEK7, NMU, NPTX1, NUTF2, NXF3, OGT, OLFM4,
OLFML3, OPTN, P3H2, P4HA1, PAM, PBLD, PCCA, PCP4, PDGFRA, PDLIM5, PEG10, PEG3, PFKL, PFN2, PGAM1, PHLDA1, PHYH, PKP2, PLAAT3, PLAC8, PLBD1, PLCB4, PLEK, PLK2, PLOD2,
PPM1B, PPP1R3C, PRPF4, PRUNE2, PTGDS, PVALB, RABGGTB, RARRES2, RASSF2, RBP1, RCAN2, RCN1, REEP1, RELB, RELN, RHOB, RND3, RTN2, S100P, SAMD4A, SCG5, SCGB1D2, SCGB2A1, SCPEP1, SEMA3C,
SERPINB1, SERPINI1, SERTAD3, SGCE, SLC12A2, SLC2A1, SLC7A5, SLN, SMC1A, SMPX, SNAP25, SOD3, STC2, STK38, STK39, STON1, STT3A, SULT1C2, SV2C, TAC1, TBC1D9, TFF3, TGIF1, THBS4, TMPRSS3,
TNNC1, TNNC2, TNNI1, TNNT1, TOX3, TPBG, TPM4, TSPAN8, TTN, UCHL1, USP12, VAMP1, VSNL1, XAF1, XK, XYLT1, ZBTB20, ZEB2, ZFPM2, ZNF302, ZNF45, ZNF83, ZSCAN18

Gene set: Alizarin
